Gene set: Vinblastine (sulfate)_SW1417
Species: Homo sapiens
Database: Harmonizome dataset Tahoe Therapeutics Tahoe 100M Perturbation Atlas
Description: Vinblastine (sulfate) perturbation in SW1417 cell line (Tahoe Therapeutics)
Set type: drug perturbation
Association: gene-drug perturbation associations by differential expression of gene following drug perturbation
Measurement: gene expression by RNA-seq

Increased expression (100):
- DCBLD2 (discoidin, CUB and LCCL domain containing 2)
- PTPRN2 (protein tyrosine phosphatase receptor type N2)
- FNDC3B (fibronectin type III domain containing 3B)
- NFAT5 (nuclear factor of activated T cells 5)
- MAML2 (mastermind like transcriptional coactivator 2)
- ABTB2 (ankyrin repeat and BTB domain containing 2)
- CEMIP (cell migration inducing hyaluronidase 1)
- IMMP2L (inner mitochondrial membrane peptidase subunit 2)
- AGAP1 (ArfGAP with GTPase domain, ankyrin repeat and PH domain 1)
- GMDS (GDP-mannose 4,6-dehydratase)
- SDK1 (sidekick cell adhesion molecule 1)
- SAMD4A (sterile alpha motif domain containing 4A)
- SMURF2 (SMAD specific E3 ubiquitin protein ligase 2)
- VCL (vinculin)
- HIVEP2 (HIVEP zinc finger 2)
- ROCK2 (Rho associated coiled-coil containing protein kinase 2)
- MGAT5 (alpha-1,6-mannosylglycoprotein 6-beta-N-acetylglucosaminyltransferase)
- STT3B (STT3 oligosaccharyltransferase complex catalytic subunit B)
- EHBP1 (EH domain binding protein 1)
- TRIO (trio Rho guanine nucleotide exchange factor)
- CTBP2 (C-terminal binding protein 2)
- NEBL (nebulette)
- SMAD3 (SMAD family member 3)
- FAT1 (FAT atypical cadherin 1)
- SLC12A2 (solute carrier family 12 member 2)
- INTS6 (integrator complex subunit 6)
- PICALM (phosphatidylinositol binding clathrin assembly protein)
- MYO1E (myosin IE)
- CTNNA1 (catenin alpha 1)
- ZSWIM6 (zinc finger SWIM-type containing 6)
- SNTB1 (syntrophin beta 1)
- EXOC4 (exocyst complex component 4)
- BCL2L1 (BCL2 like 1)
- OSBPL10 (oxysterol binding protein like 10)
- IFRD1 (interferon related developmental regulator 1)
- CDK13 (cyclin dependent kinase 13)
- UBR5 (ubiquitin protein ligase E3 component n-recognin 5)
- ANKRD11 (ankyrin repeat domain 11)
- NEDD4L (NEDD4 like E3 ubiquitin protein ligase)
- CADPS (calcium dependent secretion activator)
- NCEH1 (neutral cholesterol ester hydrolase 1)
- LPP (LIM domain containing preferred translocation partner in lipoma)
- USP9X (ubiquitin specific peptidase 9 X-linked)
- CDC42BPA (CDC42 binding protein kinase alpha)
- ARHGAP26 (Rho GTPase activating protein 26)
- ASAP1 (ArfGAP with SH3 domain, ankyrin repeat and PH domain 1)
- HNRNPA2B1 (heterogeneous nuclear ribonucleoprotein A2/B1)
- KDM6A (lysine demethylase 6A)
- PDLIM5 (PDZ and LIM domain 5)
- LRPPRC (leucine rich pentatricopeptide repeat containing)
- HUWE1 (HECT, UBA and WWE domain containing E3 ubiquitin protein ligase 1)
- EZH2 (enhancer of zeste 2 polycomb repressive complex 2 subunit)
- GBE1 (1,4-alpha-glucan branching enzyme 1)
- RCOR1 (REST corepressor 1)
- SND1 (staphylococcal nuclease and tudor domain containing 1)
- EXT1 (exostosin glycosyltransferase 1)
- SHB (SH2 domain containing adaptor protein B)
- GOLGB1 (golgin B1)
- PMEPA1 (prostate transmembrane protein, androgen induced 1)
- ITGA6 (integrin subunit alpha 6)
- PTPRK (protein tyrosine phosphatase receptor type K)
- EPS8 (EGFR pathway substrate 8, signaling adaptor)
- RAD51B (RAD51 paralog B)
- GLS2 (glutaminase 2)
- CEMIP2 (cell migration inducing hyaluronidase 2)
- PPP6R3 (protein phosphatase 6 regulatory subunit 3)
- CTNNA2 (catenin alpha 2)
- MED13L (mediator complex subunit 13L)
- KCNH8 (potassium voltage-gated channel subfamily H member 8)
- KPNA4 (karyopherin subunit alpha 4)
- TGFA (transforming growth factor alpha)
- YAP1 (Yes1 associated transcriptional regulator)
- ARIH1 (ariadne RBR E3 ubiquitin protein ligase 1)
- SPTBN1 (spectrin beta, non-erythrocytic 1)
- PSME4 (proteasome activator subunit 4)
- HDAC4 (histone deacetylase 4)
- RUNX1 (RUNX family transcription factor 1)
- CUX1 (cut like homeobox 1)
- NKD1 (NKD inhibitor of Wnt signaling pathway 1)
- MSI2 (musashi RNA binding protein 2)
- AKAP13 (A-kinase anchoring protein 13)
- LIMS1 (LIM zinc finger domain containing 1)
- TEAD1 (TEA domain transcription factor 1)
- TMCC1 (transmembrane and coiled-coil domain family 1)
- UBE2E2 (ubiquitin conjugating enzyme E2 E2)
- TBC1D8 (TBC1 domain family member 8)
- APLP2 (amyloid beta precursor like protein 2)
- UBAP2 (ubiquitin associated protein 2)
- ARHGAP32 (Rho GTPase activating protein 32)
- SETX (senataxin)
- FNDC3A (fibronectin type III domain containing 3A)
- PPARD (peroxisome proliferator activated receptor delta)
- SMAD2 (SMAD family member 2)
- NUP98 (nucleoporin 98 and 96 precursor)
- ADAM19 (ADAM metallopeptidase domain 19)
- EGFR (epidermal growth factor receptor)
- ZFAND3 (zinc finger AN1-type containing 3)
- DNAJB6 (DnaJ heat shock protein family (Hsp40) member B6)
- PELI2 (pellino E3 ubiquitin protein ligase family member 2)
- FAM107B (family with sequence similarity 107 member B)

Decreased expression (100):
FTL, PTMA, GAPDH, TMSB10, PABPC1, RPL35A, B2M, RPS6, RPL12, RPLP1, LOC102724023, PPDPF, RPS19, EIF1, CST3, RPLP2, TPT1, RPS21, FTH1, RPL23, RPS3, RPS13, RPL28, GPRC5A, GSTP1,
RPL37A, RPL31, RPL8, RPL18, PSMA7, RPL19, RPS12, RPL32, RPL36, S100A10, S100A6, RPS5, RPS25, ACTG1, RPS8, RPS14, EPCAM, LOC112694756, RPS11, KRT18, ARL6IP1, HSP90AA1, KRT8, RPLP0, RPL37,
RPS27A, RPL26, ELF3, RPS17, ATP5F1E, RPL7A, RPL13A, RPS16, YWHAB, PERP, RPS29, H1-0, HLA-A, KRT19, RPL15, RACK1, RPL35, GNAS, RPS15, RPS24, RPL30, SLC38A1, RPS27, RPL36A, UBC,
CLDN4, RPL27A, IFITM3, RPL11, TMSB4X, MYL12B, H3-3B, IFITM1, GOLGA4, CTNNB1, RPL34, SLC25A5, RPL17-C18orf32, EGR1, LDHA, RPS23, RPL9, RPS4X, CALM1, EIF5B, SQSTM1, NACA, EIF2S2, RBM25, PLAUR
